Organism: Homo sapiens
Source: Harmonizome dataset Tahoe Therapeutics Tahoe 100M Perturbation Atlas
Set type: drug perturbation
Association: gene-drug perturbation associations by differential expression of gene following drug perturbation
Measurement: gene expression by RNA-seq

Increased expression (100):
- ITGB1 (integrin subunit beta 1)
- GOLGA4 (golgin A4)
- EEF2 (eukaryotic translation elongation factor 2)
- RBPJ (recombination signal binding protein for immunoglobulin kappa J region)
- CAMTA1 (calmodulin binding transcription activator 1)
- ERO1A (endoplasmic reticulum oxidoreductase 1 alpha)
- ZNF292 (zinc finger protein 292)
- HSP90B1 (heat shock protein 90 beta family member 1)
- EEF1A1 (eukaryotic translation elongation factor 1 alpha 1)
- CITED2 (Cbp/p300 interacting transactivator with ED-rich tail 2)
- HSP90AA1 (heat shock protein 90 alpha family class A member 1)
- CD47 (CD47 molecule)
- HSP90AB1 (heat shock protein 90 alpha family class B member 1)
- EIF4A2 (eukaryotic translation initiation factor 4A2)
- RBM39 (RNA binding motif protein 39)
- CALM2 (calmodulin 2)
- RPL3 (ribosomal protein L3)
- TXNIP (thioredoxin interacting protein)
- NUP58 (nucleoporin 58)
- CRIM1 (cysteine rich transmembrane BMP regulator 1)
- SOX6 (SRY-box transcription factor 6)
- GNPDA1 (glucosamine-6-phosphate deaminase 1)
- TOP2A (DNA topoisomerase II alpha)
- SET (SET nuclear proto-oncogene)
- PPP1R15A (protein phosphatase 1 regulatory subunit 15A)
- EZR (ezrin)
- PLXNA1 (plexin A1)
- HELZ (helicase with zinc finger)
- LDHA (lactate dehydrogenase A)
- KDM3A (lysine demethylase 3A)
- MKI67 (marker of proliferation Ki-67)
- XPO1 (exportin 1)
- ADAM9 (ADAM metallopeptidase domain 9)
- PPP3CA (protein phosphatase 3 catalytic subunit alpha)
- QKI (QKI, KH domain containing RNA binding)
- HIVEP2 (HIVEP zinc finger 2)
- USP3 (ubiquitin specific peptidase 3)
- NAMPT (nicotinamide phosphoribosyltransferase)
- SRRM2 (serine/arginine repetitive matrix 2)
- EGLN1 (egl-9 family hypoxia inducible factor 1)
- ANKRD36 (ankyrin repeat domain 36)
- ZNF451 (zinc finger protein 451)
- KDM6A (lysine demethylase 6A)
- RSRC2 (arginine and serine rich coiled-coil 2)
- DIAPH3 (diaphanous related formin 3)
- HNRNPA2B1 (heterogeneous nuclear ribonucleoprotein A2/B1)
- CENPF (centromere protein F)
- MATR3 (matrin 3)
- HDGF (heparin binding growth factor)
- KMT2E (lysine methyltransferase 2E (inactive))
- ANKRD12 (ankyrin repeat domain 12)
- UBA6 (ubiquitin like modifier activating enzyme 6)
- SPTAN1 (spectrin alpha, non-erythrocytic 1)
- FAT1 (FAT atypical cadherin 1)
- CHD1 (chromodomain helicase DNA binding protein 1)
- P4HA1 (prolyl 4-hydroxylase subunit alpha 1)
- PRPF38B (pre-mRNA processing factor 38B)
- OGA (O-GlcNAcase)
- FUBP1 (far upstream element binding protein 1)
- PRRC2C (proline rich coiled-coil 2C)
- ANXA1 (annexin A1)
- SMC3 (structural maintenance of chromosomes 3)
- PCBP2 (poly(rC) binding protein 2)
- TMF1 (TATA element modulatory factor 1)
- RIOK3 (RIO kinase 3)
- CNOT6L (CCR4-NOT transcription complex subunit 6 like)
- PUM2 (pumilio RNA binding family member 2)
- SRPK2 (SRSF protein kinase 2)
- SSBP2 (single stranded DNA binding protein 2)
- YAP1 (Yes1 associated transcriptional regulator)
- BRD2 (bromodomain containing 2)
- KIF5B (kinesin family member 5B)
- ENO1 (enolase 1)
- TAC4 (tachykinin precursor 4)
- LCORL (ligand dependent nuclear receptor corepressor like)
- PTBP2 (polypyrimidine tract binding protein 2)
- FLNB (filamin B)
- ADAM17 (ADAM metallopeptidase domain 17)
- KTN1 (kinectin 1)
- SRP54 (signal recognition particle 54)
- EVI5 (ecotropic viral integration site 5)
- DSCAM (DS cell adhesion molecule)
- SFPQ (splicing factor proline and glutamine rich)
- HJURP (Holliday junction recognition protein)
- THOC2 (THO complex subunit 2)
- HNRNPU (heterogeneous nuclear ribonucleoprotein U)
- PLEKHB2 (pleckstrin homology domain containing B2)
- EIF4B (eukaryotic translation initiation factor 4B)
- DENND4A (DENN domain containing 4A)
- POU2F1 (POU class 2 homeobox 1)
- RHOA (ras homolog family member A)
- SREBF2 (sterol regulatory element binding transcription factor 2)
- ZMIZ1 (zinc finger MIZ-type containing 1)
- TPD52 (tumor protein D52)
- PFKFB4 (6-phosphofructo-2-kinase/fructose-2,6-biphosphatase 4)
- DYRK1A (dual specificity tyrosine phosphorylation regulated kinase 1A)
- TBL1XR1 (TBL1X/Y related 1)
- SF3B1 (splicing factor 3b subunit 1)
- TFG (trafficking from ER to golgi regulator)
- INSIG2 (insulin induced gene 2)

Decreased expression (100):
- PDE4D (phosphodiesterase 4D)
- GAPDH (glyceraldehyde-3-phosphate dehydrogenase)
- VCL (vinculin)
- B3GALT1 (beta-1,3-galactosyltransferase 1)
- EGFR (epidermal growth factor receptor)
- FOXP1 (forkhead box P1)
- AHNAK (AHNAK nucleoprotein)
- TPT1 (tumor protein, translationally-controlled 1)
- HSPA5 (heat shock protein family A (Hsp70) member 5)
- CPED1 (cadherin like and PC-esterase domain containing 1)
- IMMP2L (inner mitochondrial membrane peptidase subunit 2)
- LOC112694756 (uncharaterized LOC112694756)
- RBMS3 (RNA binding motif single stranded interacting protein 3)
- NBEA (neurobeachin)
- RPL35A (ribosomal protein L35a)
- ACTG1 (actin gamma 1)
- RPL12 (ribosomal protein L12)
- S100A6 (S100 calcium binding protein A6)
- CYB5B (cytochrome b5 type B)
- PARP14 (poly(ADP-ribose) polymerase family member 14)
- RPS6 (ribosomal protein S6)
- TNFRSF11B (TNF receptor superfamily member 11b)
- NPAS2 (neuronal PAS domain protein 2)
- RPLP1 (ribosomal protein lateral stalk subunit P1)
- GLI3 (GLI family zinc finger 3)
- ENOX1 (ecto-NOX disulfide-thiol exchanger 1)
- RPL7A (ribosomal protein L7a)
- RPS13 (ribosomal protein S13)
- DOCK3 (dedicator of cytokinesis 3)
- RPS23 (ribosomal protein S23)
- ZMYND8 (zinc finger MYND-type containing 8)
- OSMR (oncostatin M receptor)
- STAT1 (signal transducer and activator of transcription 1)
- RIGI (RNA sensor RIG-I)
- HLA-B (major histocompatibility complex, class I, B)
- RPL34 (ribosomal protein L34)
- RPS24 (ribosomal protein S24)
- RPL11 (ribosomal protein L11)
- PARD3B (par-3 family cell polarity regulator beta)
- RPL31 (ribosomal protein L31)
- RPL19 (ribosomal protein L19)
- NT5C2 (5'-nucleotidase, cytosolic II)
- PHF14 (PHD finger protein 14)
- CCND1 (cyclin D1)
- NFE2L2 (NFE2 like bZIP transcription factor 2)
- MLIP (muscular LMNA interacting protein)
- IFI6 (interferon alpha inducible protein 6)
- SLC38A2 (solute carrier family 38 member 2)
- MEIS2 (Meis homeobox 2)
- SPIDR (scaffold protein involved in DNA repair)
- GCNT1 (glucosaminyl (N-acetyl) transferase 1)
- KLF3 (KLF transcription factor 3)
- RPL36 (ribosomal protein L36)
- GNB1 (G protein subunit beta 1)
- PKP4 (plakophilin 4)
- SLC7A11 (solute carrier family 7 member 11)
- MTHFD1L (methylenetetrahydrofolate dehydrogenase (NADP+ dependent) 1 like)
- TEAD1 (TEA domain transcription factor 1)
- PRG2 (proteoglycan 2, pro eosinophil major basic protein)
- NFAT5 (nuclear factor of activated T cells 5)
- S100A4 (S100 calcium binding protein A4)
- NAP1L1 (nucleosome assembly protein 1 like 1)
- CUX1 (cut like homeobox 1)
- TAS2R14 (taste 2 receptor member 14)
- PTPRG (protein tyrosine phosphatase receptor type G)
- NCEH1 (neutral cholesterol ester hydrolase 1)
- DIAPH2 (diaphanous related formin 2)
- RPS25 (ribosomal protein S25)
- UGGT2 (UDP-glucose glycoprotein glucosyltransferase 2)
- EIF4G3 (eukaryotic translation initiation factor 4 gamma 3)
- DUSP6 (dual specificity phosphatase 6)
- RPS14 (ribosomal protein S14)
- RPS19 (ribosomal protein S19)
- MYO5C (myosin VC)
- ACBD6 (acyl-CoA binding domain containing 6)
- MTAP (methylthioadenosine phosphorylase)
- TMSB10 (thymosin beta 10)
- RPLP2 (ribosomal protein lateral stalk subunit P2)
- AEBP2 (AE binding protein 2)
- COMMD10 (COMM domain containing 10)
- ERCC6L2 (ERCC excision repair 6 like 2)
- RPS16 (ribosomal protein S16)
- RPS21 (ribosomal protein S21)
- ZBTB20 (zinc finger and BTB domain containing 20)
- ALDH3A2 (aldehyde dehydrogenase 3 family member A2)
- PARP4 (poly(ADP-ribose) polymerase family member 4)
- RPL32 (ribosomal protein L32)
- LARP1 (La ribonucleoprotein 1, translational regulator)
- ZNF438 (zinc finger protein 438)
- SP100 (SP100 nuclear body protein)
- SERPINB1 (serpin family B member 1)
- SLC1A3 (solute carrier family 1 member 3)
- EIF2S2 (eukaryotic translation initiation factor 2 subunit beta)
- TIAM2 (TIAM Rac1 associated GEF 2)
- ARHGAP25 (Rho GTPase activating protein 25)
- ARL4C (ARF like GTPase 4C)
- RPL36A (ribosomal protein L36a)
- TACC2 (transforming acidic coiled-coil containing protein 2)
- AHI1 (Abelson helper integration site 1)
- RPS5 (ribosomal protein S5)

Set: Macitentan_SNU-1
Macitentan perturbation in SNU-1 cell line (Tahoe Therapeutics)
